Gene list: Almonertinib (mesylate)_NCI-H460
Species: Homo sapiens
Database: Harmonizome dataset Tahoe Therapeutics Tahoe 100M Perturbation Atlas
Description: Almonertinib (mesylate) perturbation in NCI-H460 cell line (Tahoe Therapeutics)
Set type: drug perturbation
Association: gene-drug perturbation associations by differential expression of gene following drug perturbation
Measurement: gene expression by RNA-seq

Increased expression (100):
- EFNA5 (ephrin A5)
- GBE1 (1,4-alpha-glucan branching enzyme 1)
- SLC2A3 (solute carrier family 2 member 3)
- PYGL (glycogen phosphorylase L)
- HERC4 (HECT and RLD domain containing E3 ubiquitin protein ligase 4)
- RPL23 (ribosomal protein L23)
- RPL13A (ribosomal protein L13a)
- RPS8 (ribosomal protein S8)
- PDGFA (platelet derived growth factor subunit A)
- RPL17-C18orf32 (RPL17-C18orf32 readthrough)
- HNRNPA1 (heterogeneous nuclear ribonucleoprotein A1)
- DDIT4 (DNA damage inducible transcript 4)
- RASSF8 (Ras association domain family member 8)
- EEF1A1 (eukaryotic translation elongation factor 1 alpha 1)
- HNRNPA2B1 (heterogeneous nuclear ribonucleoprotein A2/B1)
- GPRC5A (G protein-coupled receptor class C group 5 member A)
- ANXA1 (annexin A1)
- RPS19 (ribosomal protein S19)
- RPL35 (ribosomal protein L35)
- RPL18 (ribosomal protein L18)
- RPS27 (ribosomal protein S27)
- PFN1 (profilin 1)
- IGFBP3 (insulin like growth factor binding protein 3)
- TENM2 (teneurin transmembrane protein 2)
- RPS21 (ribosomal protein S21)
- MCL1 (MCL1 apoptosis regulator, BCL2 family member)
- LIMCH1 (LIM and calponin homology domains 1)
- PPP1R3C (protein phosphatase 1 regulatory subunit 3C)
- STC2 (stanniocalcin 2)
- PRELID2 (PRELI domain containing 2)
- RPLP2 (ribosomal protein lateral stalk subunit P2)
- RPL3 (ribosomal protein L3)
- P3H2 (prolyl 3-hydroxylase 2)
- RPS12 (ribosomal protein S12)
- RPL5 (ribosomal protein L5)
- SLC39A8 (solute carrier family 39 member 8)
- CRIM1 (cysteine rich transmembrane BMP regulator 1)
- RPL19 (ribosomal protein L19)
- EPB41L3 (erythrocyte membrane protein band 4.1 like 3)
- DPP10 (dipeptidyl peptidase like 10)
- PPFIA4 (PPFI scaffold protein A4)
- RPS29 (ribosomal protein S29)
- RPL37 (ribosomal protein L37)
- TRIO (trio Rho guanine nucleotide exchange factor)
- PDE4D (phosphodiesterase 4D)
- LRRFIP1 (LRR binding FLII interacting protein 1)
- MT2A (metallothionein 2A)
- HMGA1 (high mobility group AT-hook 1)
- RPL36 (ribosomal protein L36)
- RTN4 (reticulon 4)
- ERO1A (endoplasmic reticulum oxidoreductase 1 alpha)
- RBM39 (RNA binding motif protein 39)
- RPL36A (ribosomal protein L36a)
- RPL26 (ribosomal protein L26)
- POFUT4 (protein O-fucosyltransferase 4)
- RPL6 (ribosomal protein L6)
- CDH13 (cadherin 13)
- PDE10A (phosphodiesterase 10A)
- SLC25A5 (solute carrier family 25 member 5)
- EEF1G (eukaryotic translation elongation factor 1 gamma)
- PDE3A (phosphodiesterase 3A)
- NCOR2 (nuclear receptor corepressor 2)
- ADGRD1 (adhesion G protein-coupled receptor D1)
- CITED2 (Cbp/p300 interacting transactivator with ED-rich tail 2)
- RPS2 (ribosomal protein S2)
- FTL (ferritin light chain)
- SAMD4A (sterile alpha motif domain containing 4A)
- FOSL1 (FOS like 1, AP-1 transcription factor subunit)
- SLC25A37 (solute carrier family 25 member 37)
- MSN (moesin)
- RPS3 (ribosomal protein S3)
- S100A10 (S100 calcium binding protein A10)
- PSD3 (pleckstrin and Sec7 domain containing 3)
- TGFBI (transforming growth factor beta induced)
- CRLF2 (cytokine receptor like factor 2)
- RPL9 (ribosomal protein L9)
- SLC25A6 (solute carrier family 25 member 6)
- NDRG1 (N-myc downstream regulated 1)
- FNDC3B (fibronectin type III domain containing 3B)
- YEATS2 (YEATS domain containing 2)
- RPL7A (ribosomal protein L7a)
- RPS14 (ribosomal protein S14)
- INHBA (inhibin subunit beta A)
- GLRX (glutaredoxin)
- RPS23 (ribosomal protein S23)
- ABL2 (ABL proto-oncogene 2, non-receptor tyrosine kinase)
- IGF2BP2 (insulin like growth factor 2 mRNA binding protein 2)
- MAP3K2 (mitogen-activated protein kinase kinase kinase 2)
- ASTN2 (astrotactin 2)
- CEMIP (cell migration inducing hyaluronidase 1)
- PABPN1 (poly(A) binding protein nuclear 1)
- RPL7 (ribosomal protein L7)
- RPL8 (ribosomal protein L8)
- PIAS2 (protein inhibitor of activated STAT 2)
- CPSF6 (cleavage and polyadenylation specific factor 6)
- RTN1 (reticulon 1)
- NCKAP1 (NCK associated protein 1)
- PPFIBP1 (PPFIB scaffold protein 1)
- ADARB2 (adenosine deaminase RNA specific B2 (inactive))
- GPRIN3 (GPRIN family member 3)

Decreased expression (100):
- VIM (vimentin)
- HSP90B1 (heat shock protein 90 beta family member 1)
- EEF2 (eukaryotic translation elongation factor 2)
- VCL (vinculin)
- CANX (calnexin)
- UBC (ubiquitin C)
- PDIA3 (protein disulfide isomerase family A member 3)
- FN1 (fibronectin 1)
- AHNAK (AHNAK nucleoprotein)
- BZW1 (basic leucine zipper and W2 domains 1)
- FTH1 (ferritin heavy chain 1)
- RPS27A (ribosomal protein S27a)
- HSPA5 (heat shock protein family A (Hsp70) member 5)
- SMYD3 (SET and MYND domain containing 3)
- TGFBR1 (transforming growth factor beta receptor 1)
- PM20D1 (peptidase M20 domain containing 1)
- NPM1 (nucleophosmin 1)
- LOC112694756 (uncharaterized LOC112694756)
- CD55 (CD55 molecule (Cromer blood group))
- MATR3 (matrin 3)
- ENO1 (enolase 1)
- HSP90AA1 (heat shock protein 90 alpha family class A member 1)
- ELL2 (elongation factor for RNA polymerase II 2)
- VDAC1 (voltage dependent anion channel 1)
- CYP1B1 (cytochrome P450 family 1 subfamily B member 1)
- ITGB1 (integrin subunit beta 1)
- HDLBP (high density lipoprotein binding protein)
- MAP7 (microtubule associated protein 7)
- APP (amyloid beta precursor protein)
- PLEKHA5 (pleckstrin homology domain containing A5)
- TXNRD1 (thioredoxin reductase 1)
- ZSWIM6 (zinc finger SWIM-type containing 6)
- NFE2L2 (NFE2 like bZIP transcription factor 2)
- PDIA6 (protein disulfide isomerase family A member 6)
- SLC7A11 (solute carrier family 7 member 11)
- ASPH (aspartate beta-hydroxylase)
- HNRNPC (heterogeneous nuclear ribonucleoprotein C)
- BTG1 (BTG anti-proliferation factor 1)
- IFIT3 (interferon induced protein with tetratricopeptide repeats 3)
- SEMA3A (semaphorin 3A)
- TNPO1 (transportin 1)
- ANXA2 (annexin A2)
- USP9X (ubiquitin specific peptidase 9 X-linked)
- ASH1L (ASH1 like histone lysine methyltransferase)
- PDLIM5 (PDZ and LIM domain 5)
- RPS24 (ribosomal protein S24)
- B2M (beta-2-microglobulin)
- PKM (pyruvate kinase M1/2)
- ERC1 (ELKS/RAB6-interacting/CAST family member 1)
- COL8A1 (collagen type VIII alpha 1 chain)
- CALM1 (calmodulin 1)
- PTMA (prothymosin alpha)
- SPOCK1 (SPARC (osteonectin), cwcv and kazal like domains proteoglycan 1)
- LAMA1 (laminin subunit alpha 1)
- IFIT2 (interferon induced protein with tetratricopeptide repeats 2)
- IPO7 (importin 7)
- COPA (coat protein complex I subunit alpha)
- CTNNA1 (catenin alpha 1)
- ITGA6 (integrin subunit alpha 6)
- RHOA (ras homolog family member A)
- STC1 (stanniocalcin 1)
- SRRM2 (serine/arginine repetitive matrix 2)
- ARIH1 (ariadne RBR E3 ubiquitin protein ligase 1)
- PSMD14 (proteasome 26S subunit, non-ATPase 14)
- RABGEF1 (RAB guanine nucleotide exchange factor 1)
- TFPI2 (tissue factor pathway inhibitor 2)
- CDH11 (cadherin 11)
- NCOA7 (nuclear receptor coactivator 7)
- SRPK2 (SRSF protein kinase 2)
- RSL1D1 (ribosomal L1 domain containing 1)
- P4HA1 (prolyl 4-hydroxylase subunit alpha 1)
- BASP1 (brain abundant membrane attached signal protein 1)
- ABCC2 (ATP binding cassette subfamily C member 2)
- SLC7A2 (solute carrier family 7 member 2)
- FNDC3A (fibronectin type III domain containing 3A)
- PJA2 (praja ring finger ubiquitin ligase 2)
- RNF145 (ring finger protein 145)
- RAB10 (RAB10, member RAS oncogene family)
- FOXK1 (forkhead box K1)
- PAPSS2 (3'-phosphoadenosine 5'-phosphosulfate synthase 2)
- TENT5A (terminal nucleotidyltransferase 5A)
- YWHAZ (tyrosine 3-monooxygenase/tryptophan 5-monooxygenase activation protein zeta)
- GNGT1 (G protein subunit gamma transducin 1)
- CLIP1 (CAP-Gly domain containing linker protein 1)
- LMAN1 (lectin, mannose binding 1)
- PCNX4 (pecanex 4)
- CALM2 (calmodulin 2)
- ZC3H11A (zinc finger CCCH-type containing 11A)
- P4HB (prolyl 4-hydroxylase subunit beta)
- GNAS (GNAS complex locus)
- TOP2A (DNA topoisomerase II alpha)
- HECTD4 (HECT domain E3 ubiquitin protein ligase 4)
- SH3KBP1 (SH3 domain containing kinase binding protein 1)
- NALF1 (NALCN channel auxiliary factor 1)
- KMT2C (lysine methyltransferase 2C)
- EIF4A1 (eukaryotic translation initiation factor 4A1)
- G3BP2 (G3BP stress granule assembly factor 2)
- PCBP3 (poly(rC) binding protein 3)
- BLTP2 (bridge-like lipid transfer protein family member 2)
- CTSL (cathepsin L)
